Gene set: PPARA knockdown 96h HA1E
Species: Homo sapiens
Database: Enrichr library L1000 Kinase and GPCR Perturbations
Set type: genes differentially expressed after knockdown, knockout, mutation or overexpression of the named gene
Resource: https://clue.io/

Up-regulated or higher (300):
CPNE6, ANKRD12, TERT, MKNK2, MYOG, TAS2R14, CAV3, CPNE1, EEF1A1, ZNF227, MAP6D1, INPP5K, PRKCQ, GAPDH, NECAB3, PSMD6, SLC49A3, MTF1, TCP10L, DAPK2, NEURL1, RPLP2, SIGLEC8, MAML3, CARD9,
PRPF39, OBP2A, ERBB3, SLC24A1, ZNF205, RINT1, KHDRBS1, FLJ42627, AKAP8, SNAI1, OCLM, CDK5RAP1, SNRNP35, NEMP1, SH2D3C, CEP295, CASP10, CUL7, MSR1, ATP6V0A1, LRRC19, CLPX, RBM26, PMPCB, MPP2,
DHRS9, POM121, FSCN2, GSPT1, SPAST, CTSZ, PCSK6, PDE4DIP, ROBO4, PTPN6, ZC3H11A, SNRPB2, EDN2, POU3F4, LRPPRC, DPEP3, OR3A2, MILR1, NCOA3, CUL9, RTN2, SACK1E, CAPN7, TREH, UBXN1,
CGRRF1, RAB40A, GPER1, DTNB, CBX7, STMN3, STAT5A, TNS2, LARP1, FAM224A, MARCHF5, UBE2B, CEP152, CLEC4E, TIMM10B, MAPK4, ETNPPL, OSBPL2, UST, NECTIN1, ENOPH1, PA2G4, AGAP2, DCAF16, TRAPPC10,
NUMA1, NRDE2, MRPL4, ATG2A, NIPBL, GADD45GIP1, DOCK9, VPS9D1, CCR8, RNF121, ANKMY1, USP15, KLF17P1, PWP2, MIPEP, CHAF1A, ANAPC5, DGCR6L, TOP3A, PDE7B, IL18BP, UNC45A, RPL7A, FNDC11, MKRN7P,
ARHGAP1, LYZL6, SUPT7L, USP6, FOXD3, RGS7, KANK3, UFL1, ZNF76, ZNF34, MAGEB3, TTLL5, SLC34A1, IL3, BCAP29, RAX, SLC6A11, TSR1, FASN, PNLIP, WDR25, AAK1, CREBZF, CLIC2, CDK5R2,
PRKACB, L3MBTL1, VCPKMT, SERGEF, SYNJ1, FUBP1, GIPR, ANTXR1, RAP1GAP2, RNASEL, CCR1, OSER1, DLG3, CBARP, BORCS8, GALR2, RAPSN, MAGOH, STRA6, CELSR3, JAG2, KLHL29, ATXN3, TSKS, EMC8,
BIN3-IT1, ATP2B3, CNTN2, PGP, EED, GNB5, LIMD2, PPP1R3D, SCAI, DNAJC12, LOC100134713, NAT8B, TYW1, TRPM6, ZNF778, TMEM183A, VAV3, SLC28A1, CEP164, ST3GAL4, FBXO24, INE1, URGCP, PRLH, RPS10,
CYTIP, MTMR1, WIF1, MRPS10, C22orf31, RPS7, MFAP1, GABARAPL3, PGAP1, IST1, CCDC87, COX4I1, STAT3, NPTX1, TESPA1, C2orf42, EXTL1, CSDC2, CLCN5, TRPC2, CCDC70, PPP2R5D, PPP2CB, YARS1, SDHAP1,
EXOSC5, IRAK4, SCAF8, CNOT8, CXCR1, AFF2, RPL9, MGAT5, RALGAPB, ZNF783, TAF1, CT55, DNAJC6, BAZ2A, ACTL7A, RPS25, PYGO1, NCAPH2, LMTK2, ZNF335, ATG14, HUS1, BRD1, SYN2, SEC24D,
APOBR, CYRIB, DCUN1D2, DUX4L8, PDCD6, RIOK2, SDK2, GSTM2, GNB1L, MFF, TBX1, ST14, TEX41, MRM1, PCCA, UBE2K, CD226, SLC7A6, YWHAB, SLC43A3, M6PR, ACAN, PRRC2C, SNX1, TAF7L,
POLR2A, TFEB, ALKBH4, CBX8, UBAP2, RGR, LIG4, TBK1, RALGPS1, SEPTIN11, LPCAT4, MYL10, PHEX, NR5A1, STX4, TMPRSS6, PRUNE1, DOK1, CEP131, NDUFAF7, CACNA1B, SCN9A, LCT, MAP2K7, AQR

Down-regulated or lower (300):
ACOX1, ACP6, ACRV1, ADAM20, ADCY10, ADRA2B, ALDH1L1, ALDOAP2, ALOXE3, AMELY, AMIGO2, ANXA2P3, AOC4P, APC2, ARSL, ART1, ATF7, ATP2B4, ATP5PD, AZGP1P1, BFSP1, BHLHE41, BMP1, BTC, C11orf16,
CA5A, CACNG4, CALM2, CAPN5, CAPNS1, CARD10, CARM1, CBL, CCDC85B, CCDC92, CCN2, CCT5, CD177, CD44, CD48, CDK20, CENPB, CENPT, CFAP46, CNN1, CORIN, CTDNEP1, CUTC, CUX2, CYP4F8,
DDX43, DEFA6, DENND5B, DEPDC1, DGKB, DICER1, DLK2, DNASE2B, DPH5, DRC9, DUSP3, DVL1, DYNC1H1, E2F3, EFCAB11, EFNB1, EHHADH, ELAVL4, ELL2, EML1, ENO1, EPB41, EPHA1, EPHA2, EPPIN,
ERC2-IT1, EYA3, F2RL2, FAAP100, FAM114A2, FAM66D, FBXL8, FBXW4P1, FCN3, FETUB, FGF7, FOCAD, FUT9, FUZ, FYCO1, GABRG3, GAGE1, GDF11, GDNF, GNB2, GPR171, GPR31, GPR50, GRIA1, GRIN2D,
GRK2, GUCA1A, GVINP1, HAGH, HEPH, HGF, HILPDA, HIVEP1, HIVEP3, HLA-DPB1, HLA-DRB6, HSD17B8, HYAL4, IFNA2, IFNA7, IGHV5-78, INSRR, INTS6, INVS, ITGA6, ITGB1, JAK3, KCNH6, KCNMA1, KCNQ3,
KDM1A, KDM4D, KDM6A, KDM8, KHDC1L, KIAA0040, KIAA0485, KIF15, KIF3C, KLRD1, KRT2, KRT24, LARP6, LCE2B, LINC01565, LORICRIN, LOXL2, LSS, LUZP1, MAPKAP1, MASP2, MAST2, MBL2, MMP2, MNX1,
MRPS18C, MTMR8, MUC3A, MYH13, NABP1, NCAPH, NCOA2, NCR2, NDUFA7, NELFE, NIN, NLGN1, NLRP1, NMUR1, NOC3L, NOP14-AS1, NOVA2, NPR2, NPTXR, NPY5R, NR1I3, NSD3, NUP153, OCM2, ODF1,
OR12D2, OR1D2, OR2F1, OR2S2, OR52A1, OR5I1, P2RX2, P3H3, PAK2, PAWR, PAX3, PAX9, PCBP3, PCDH1, PDLIM4, PELO, PGRMC1, PIGQ, PKNOX2, PLA2G3, PLEKHM1, PNPLA3, POGLUT1, POLR3F, POU6F2,
PPP1R11, PPP1R12A, PPP1R2, PRAF2, PRKD1, PRPH, PRUNE2, PSG6, PSMD1, PTCD1, PTGDR, PTH2R, PTPN21, PTPRJ, PUF60, RAMP2, RAN, RAPGEFL1, RBL2, RBMX, REEP2, RFPL3, RHOF, RNPEPL1, RPL13,
RPL21, RPL27, RPL6, RPL7, RPS3A, RPS6KA6, RXFP3, SBSPON, SCGB1D2, SCN7A, SEMA3F, SEMA4F, SETBP1, SIRT5, SIRT6, SIX5, SKIC3, SLC14A2, SLC35C1, SLC52A1, SLC66A1, SMAD5, SMAD9, SNX27, SPP2,
SYNGR1, TAFAZZIN, TAT, TBC1D5, TCP11L1, TEKT2, THTPA, TLCD3A, TMCC1, TMEM121, TMEM248, TNKS, TPM2, TRIM10, TRIM5, TRPM1, TTC4, TUB, TUBA1A, TXNL4A, TYRP1, TYW2, ULBP1, VDAC1, VPREB1,
VPS41, VSX1, WDR33, WDTC1, WIZ, WNT1, WNT5B, WRNIP1, XRCC4, YJU2B, ZFTRAF1, ZIC3, ZKSCAN7, ZMYM6, ZNF208, ZNF221, ZNF257, ZNF345, ZNF426, ZNF440, ZNF506, ZPR1P1, ZSWIM1, ZWINT, ZYX
